Organism: Homo sapiens
Source: Harmonizome dataset Tahoe Therapeutics Tahoe 100M Perturbation Atlas
Set type: drug perturbation
Association: gene-drug perturbation associations by differential expression of gene following drug perturbation
Measurement: gene expression by RNA-seq

Increased expression (100):
- GMDS (GDP-mannose 4,6-dehydratase)
- STS (steroid sulfatase)
- SYNE2 (spectrin repeat containing nuclear envelope protein 2)
- LMO7 (LIM domain 7)
- ARHGAP26 (Rho GTPase activating protein 26)
- EXT1 (exostosin glycosyltransferase 1)
- ITGA6 (integrin subunit alpha 6)
- MACC1 (MET transcriptional regulator MACC1)
- LCN2 (lipocalin 2)
- SLC12A2 (solute carrier family 12 member 2)
- ZMYND8 (zinc finger MYND-type containing 8)
- ERBIN (erbb2 interacting protein)
- EPSTI1 (epithelial stromal interaction 1)
- LYZ (lysozyme)
- MSI2 (musashi RNA binding protein 2)
- FTH1 (ferritin heavy chain 1)
- PRKCA (protein kinase C alpha)
- SPATA13 (spermatogenesis associated 13)
- FNDC3B (fibronectin type III domain containing 3B)
- TRIO (trio Rho guanine nucleotide exchange factor)
- TMC5 (transmembrane channel like 5)
- MAML2 (mastermind like transcriptional coactivator 2)
- ATP10B (ATPase phospholipid transporting 10B (putative))
- CEMIP (cell migration inducing hyaluronidase 1)
- NPSR1 (neuropeptide S receptor 1)
- ETV6 (ETS variant transcription factor 6)
- IGFBP3 (insulin like growth factor binding protein 3)
- CHST11 (carbohydrate sulfotransferase 11)
- EPS8 (EGFR pathway substrate 8, signaling adaptor)
- TSHZ2 (teashirt zinc finger homeobox 2)
- PTMA (prothymosin alpha)
- SQSTM1 (sequestosome 1)
- JUN (Jun proto-oncogene, AP-1 transcription factor subunit)
- AREG (amphiregulin)
- PLA2G2A (phospholipase A2 group IIA)
- ARHGEF38 (Rho guanine nucleotide exchange factor 38)
- TRIM2 (tripartite motif containing 2)
- SSH2 (slingshot protein phosphatase 2)
- SORBS1 (sorbin and SH3 domain containing 1)
- MYO1E (myosin IE)
- FOS (Fos proto-oncogene, AP-1 transcription factor subunit)
- EPHB2 (EPH receptor B2)
- CXCL8 (C-X-C motif chemokine ligand 8)
- SIPA1L1 (signal induced proliferation associated 1 like 1)
- RAB7A (RAB7A, member RAS oncogene family)
- LOC102724023 (glutamine amidotransferase class 1 domain containing 3B)
- MUC13 (mucin 13, cell surface associated)
- EGLN3 (egl-9 family hypoxia inducible factor 3)
- MX1 (MX dynamin like GTPase 1)
- CYP3A5 (cytochrome P450 family 3 subfamily A member 5)
- C6orf132 (chromosome 6 open reading frame 132)
- EPB41L1 (erythrocyte membrane protein band 4.1 like 1)
- PTGR1 (prostaglandin reductase 1)
- IFI27 (interferon alpha inducible protein 27)
- HLA-B (major histocompatibility complex, class I, B)
- BAIAP2L1 (BAR/IMD domain containing adaptor protein 2 like 1)
- IGF1R (insulin like growth factor 1 receptor)
- BCL2L1 (BCL2 like 1)
- SLC38A1 (solute carrier family 38 member 1)
- MGAT5 (alpha-1,6-mannosylglycoprotein 6-beta-N-acetylglucosaminyltransferase)
- CATSPERB (catsper channel auxiliary subunit beta)
- XAF1 (XIAP associated factor 1)
- EZR (ezrin)
- SNTB1 (syntrophin beta 1)
- TMSB10 (thymosin beta 10)
- INPP4B (inositol polyphosphate-4-phosphatase type II B)
- ABCA1 (ATP binding cassette subfamily A member 1)
- SOD2 (superoxide dismutase 2)
- SLC7A1 (solute carrier family 7 member 1)
- RBM47 (RNA binding motif protein 47)
- EGR1 (early growth response 1)
- CSTPP1 (centriolar satellite-associated tubulin polyglutamylase complex regulator 1)
- CMPK1 (cytidine/uridine monophosphate kinase 1)
- MYH14 (myosin heavy chain 14)
- MAP4K4 (mitogen-activated protein kinase kinase kinase kinase 4)
- ATP11A (ATPase phospholipid transporting 11A)
- ZNRF3 (zinc and ring finger 3)
- KYNU (kynureninase)
- FHIT (fragile histidine triad diadenosine triphosphatase)
- ANXA2 (annexin A2)
- EIF2AK2 (eukaryotic translation initiation factor 2 alpha kinase 2)
- FTL (ferritin light chain)
- SMAD3 (SMAD family member 3)
- NEDD9 (neural precursor cell expressed, developmentally down-regulated 9)
- AKAP13 (A-kinase anchoring protein 13)
- NPAS2 (neuronal PAS domain protein 2)
- BACE2 (beta-secretase 2)
- PTPN12 (protein tyrosine phosphatase non-receptor type 12)
- USP54 (ubiquitin specific peptidase 54)
- MX2 (MX dynamin like GTPase 2)
- IMMP2L (inner mitochondrial membrane peptidase subunit 2)
- POTEF (POTE ankyrin domain family member F)
- CYSTM1 (cysteine rich transmembrane module containing 1)
- TM4SF1 (transmembrane 4 L six family member 1)
- RASAL2 (RAS protein activator like 2)
- DIAPH1 (diaphanous related formin 1)
- MCL1 (MCL1 apoptosis regulator, BCL2 family member)
- ERN1 (endoplasmic reticulum to nucleus signaling 1)
- JMJD1C (jumonji domain containing 1C)
- B2M (beta-2-microglobulin)

Decreased expression (100):
HSP90B1, HSPA5, DSCAM, DNAJC3, BTBD9, UBR2, PHF3, TXNIP, PDIA3, INTS6, N4BP2L2, B4GALT5, NRIP1, GOLGB1, TM9SF2, PABPC1, AHI1, FNDC3A, GFPT1, ZMYM2, IFNGR1, CANX, P4HA1, MBNL2, SBF2,
HDLBP, TPT1, SUCO, SEC24D, CPEB4, ANKHD1, ZDHHC20, P4HB, PHC3, BCLAF1, TOP2A, RBM39, AKAP9, PLSCR2, NCKAP5, COG6, USP3, TTC3, GOLGA4, RNF43, FNIP1, ERRFI1, UBR5, PTBP3, KMT2C,
PDIA4, MAP7, SEL1L, PAN3, SSR1, PJA2, OARD1, COPB1, PIBF1, HELZ, ARID4B, ARGLU1, TBPL1, MCTP2, STARD4, ARL6IP1, MINDY2, ARHGEF12, EPCAM, EHF, MATR3, DIS3, LMAN1, PDK3, TSC22D2,
KDM3A, HBS1L, TMED2, TMEM39A, AP3B1, RRBP1, PRELID2, CLTC, STK24, PDIA5, RBM26, OGA, CALR, TNFRSF10D, ZNF451, EIF1, ASPM, CEP350, SERP1, MED13L, ERP44, NUCB2, DIAPH3, SEC61A1, WSB1

Gene list: Folic acid_COLO 205
Folic acid perturbation in COLO 205 cell line (Tahoe Therapeutics)
